# CPI-169

Organism: Homo sapiens
Source: PTMsigDB
Category: sites that change under a drug in P100 assays

Proteins with sites that go up (83):
- BRCA1 (BRCA1 DNA repair associated): S694 up
- PARN (poly(A)-specific ribonuclease): S557 up
- ANAPC1 (anaphase promoting complex subunit 1): S688 up
- ZYX (zyxin): S259 up
- EPB41L5 (erythrocyte membrane protein band 4.1 like 5): S348 up
- SRSF11 (serine and arginine rich splicing factor 11): S207 up
- SSR1 (signal sequence receptor subunit 1): S268 up
- PDLIM5 (PDZ and LIM domain 5): S228 up
- NCOA5 (nuclear receptor coactivator 5): T274 up
- ZC3H4 (zinc finger CCCH-type containing 4): S1275 up
- ZNF638 (zinc finger protein 638): S605 up
- GIPC1 (GIPC PDZ domain containing family member 1): S232 up
- GLI2 (GLI family zinc finger 2): S970 up
- PCM1 (pericentriolar material 1): S93 up
- HSPB1 (heat shock protein family B (small) member 1): S15 up; S78 up
- U2SURP (U2 snRNP associated SURP domain containing): S67 up
- NOL7 (nucleolar protein 7): S133 up
- EEF2 (eukaryotic translation elongation factor 2): T57 up
- NBN (nibrin): S397 up
- MACF1 (microtubule actin crosslinking factor 1): S1376 up
- RBM10 (RNA binding motif protein 10): S89 up
- PCF11 (PCF11 cleavage and polyadenylation factor subunit): S511 up
- CSNK2B (casein kinase 2 beta): S209 up
- CLASP2 (cytoplasmic linker associated protein 2): S596 up
- PPIP5K2 (diphosphoinositol pentakisphosphate kinase 2): S1006 up
- ERRFI1 (ERBB receptor feedback inhibitor 1): S251 up
- DYNC1I2 (dynein cytoplasmic 1 intermediate chain 2): S81 up
- MBD3 (methyl-CpG binding domain protein 3): S144 up
- KRT75 (keratin 75): S36 up
- AUTS2 (activator of transcription and developmental regulator AUTS2): S1233 up
- NSUN2 (NOP2/Sun RNA methyltransferase 2): S743 up
- C8orf33 (chromosome 8 open reading frame 33): T19 up
- RBM15B (RNA binding motif protein 15B): S562 up
- NELFE (negative elongation factor complex member E): S115 up
- BCLAF1 (BCL2 associated transcription factor 1): S268 up
- WNK1 (WNK lysine deficient protein kinase 1): S2032 up
- TOPBP1 (DNA topoisomerase II binding protein 1): S888 up
- FAM111A (FAM111 trypsin like peptidase A): S62 up
- DTL (denticleless E3 ubiquitin protein ligase adapter): S697 up
- O15320: S635 up
- BCAS3 (BCAS3 microtubule associated cell migration factor): S480 up
- LDB1 (LIM domain binding 1): S302 up
- WIZ (WIZ zinc finger): S1017 up
- TICRR (TOPBP1 interacting checkpoint and replication regulator): S1026 up
- SCAF11 (SR-related CTD associated factor 11): S796 up
- MKI67 (marker of proliferation Ki-67): T1764 up
- NCOA3 (nuclear receptor coactivator 3): S857 up
- MATR3 (matrin 3): S188 up
- ATRX (ATRX chromatin remodeler): S731 up
- MCM2 (minichromosome maintenance complex component 2): S13 up
- MAPK14 (mitogen-activated protein kinase 14): Y182 up
- MAGED2 (MAGE family member D2): S218 up
- BCL2L12 (BCL2 like 12): S242 up
- DMTN (dematin actin binding protein): S226 up
- CDK3 (cyclin dependent kinase 3): Y15 up
- NPM1 (nucleophosmin 1): T199 up
- RBM7 (RNA binding motif protein 7): S136 up
- AASDHPPT (aminoadipate-semialdehyde dehydrogenase-phosphopantetheinyl transferase): S258 up
- PHF3 (PHD finger protein 3): S1898 up
- CARHSP1 (calcium regulated heat stable protein 1): S30 up
- RANBP2 (RAN binding protein 2): S1509 up
- NAA10 (N-alpha-acetyltransferase 10, NatA catalytic subunit): S186 up
- PUM2 (pumilio RNA binding family member 2): S182 up
- ATXN2 (ataxin 2): S784 up
- METTL3 (methyltransferase 3, N6-adenosine-methyltransferase complex catalytic subunit): S243 up
- PNN (pinin, desmosome associated protein): S66 up
- EDC4 (enhancer of mRNA decapping 4): S729 up
- MCM6 (minichromosome maintenance complex component 6): S13 up
- EIF4G1 (eukaryotic translation initiation factor 4 gamma 1): S1185 up
- TRA2B (transformer 2 beta homolog): S97 up
- HMGA1 (high mobility group AT-hook 1): T53 up; S44 up; S9 up
- LARP1 (La ribonucleoprotein 1, translational regulator): S824 up
- SCAF1 (SR-related CTD associated factor 1): S612 up; S614 up
- KIF20A (kinesin family member 20A): S878 up
- CLASRP (CLK4 associating serine/arginine rich protein): S294 up
- NCOR2 (nuclear receptor corepressor 2): S67 up
- CEP170 (centrosomal protein 170): S971 up
- PATL1 (PAT1 homolog 1, processing body mRNA decay factor): S179 up
- RGPD3 (RANBP2 like and GRIP domain containing 3): S797 up
- CDK2 (cyclin dependent kinase 2): Y15 up
- RPLP1 (ribosomal protein lateral stalk subunit P1): S104 up
- SF3B1 (splicing factor 3b subunit 1): T227 up
- LMNB1 (lamin B1): S391 up; S23 up; S393 up

Proteins with sites that go down (64):
- TMPO (thymopoietin): T208 down
- H1-4 (H1.4 linker histone, cluster member): T18 down
- MARCKSL1 (MARCKS like 1): S22 down
- CNOT12 (CCR4-NOT transcription complex subunit 12): S672 down
- PHACTR4 (phosphatase and actin regulator 4): S628 down
- MAP1B (microtubule associated protein 1B): S1443 down; S614 down
- ZNF185 (zinc finger protein 185 with LIM domain): S64 down
- DSTN (destrin, actin depolymerizing factor): S3 down
- PI4KB (phosphatidylinositol 4-kinase beta): S277 down; S428 down
- YTHDC1 (YTH N6-methyladenosine RNA binding protein C1): S424 down
- DOCK7 (dedicator of cytokinesis 7): S929 down
- AKAP1 (A-kinase anchoring protein 1): S151 down
- UBTF (upstream binding transcription factor): S389 down
- KHSRP (KH-type splicing regulatory protein): S480 down
- HNRNPA3 (heterogeneous nuclear ribonucleoprotein A3): S14 down
- HDGFL2 (HDGF like 2): S454 down
- HSF1 (heat shock transcription factor 1): S363 down
- ALS2 (alsin Rho guanine nucleotide exchange factor ALS2): S1335 down
- H1-10 (H1.10 linker histone): S31 down
- E2F8 (E2F transcription factor 8): T58 down
- KLC4 (kinesin light chain 4): S590 down
- KLC1 (kinesin light chain 1): S600 down; S547 down
- PEA15 (proliferation and apoptosis adaptor protein 15): S116 down
- CSPP1 (centrosome and spindle pole associated protein 1): S459 down
- SRGAP3 (SLIT-ROBO Rho GTPase activating protein 3): S874 down
- ACLY (ATP citrate lyase): S455 down
- ABL1 (ABL proto-oncogene 1, non-receptor tyrosine kinase): S718 down
- OSBPL3 (oxysterol binding protein like 3): S410 down
- FOSL2 (FOS like 2, AP-1 transcription factor subunit): S200 down
- TPX2 (TPX2 microtubule nucleation factor): T369 down
- GIGYF1 (GRB10 interacting GYF protein 1): S237 down
- SETD2 (SET domain containing 2, histone lysine methyltransferase): T2056 down
- NUCLEOLIN (nucleolin multifunctional protein): T121 down; T76 down
- FOXK1 (forkhead box K1): S445 down
- DDX46 (DEAD-box helicase 46): S804 down
- RSF1 (remodeling and spacing factor 1): S570 down
- SEC61B (SEC61 translocon subunit beta): S17 down
- PARD6B (par-6 family cell polarity regulator beta): S11 down
- MAP3K20 (mitogen-activated protein kinase kinase kinase 20): S727 down
- FOXK2 (forkhead box K2): S398 down
- LMNA (lamin A/C): S22 down
- ARHGEF5 (Rho guanine nucleotide exchange factor 5): S11 down
- MTFR1L (mitochondrial fission regulator 1 like): S103 down
- TRIP12 (thyroid hormone receptor interactor 12): S100 down
- LRRFIP2 (LRR binding FLII interacting protein 2): S328 down
- SLC4A7 (solute carrier family 4 member 7): S233 down
- RSL1D1 (ribosomal L1 domain containing 1): S427 down
- CLASP1 (cytoplasmic linker associated protein 1): S1196 down
- SH3RF3 (SH3 domain containing ring finger 3): S381 down
- EIF4ENIF1 (eukaryotic translation initiation factor 4E nuclear import factor 1): S670 down
- H1-3 (H1.3 linker histone, cluster member): T18 down
- RPS6 (ribosomal protein S6): S236 down
- CEP131 (centrosomal protein 131): S78 down
- GTF2F1 (general transcription factor IIF subunit 1): T389 down
- PPP1R35 (protein phosphatase 1 regulatory subunit 35): S52 down
- SRRM1 (serine and arginine repetitive matrix 1): S874 down
- MAP4 (microtubule associated protein 4): S941 down
- CTNND1 (catenin delta 1): S252 down
- GLCCI1 (glucocorticoid induced 1): S258 down
- ABCC1 (ATP binding cassette subfamily C member 1 (ABCC1 blood group)): S930 down
- BCL9L (BCL9 like): S116 down
- YIF1B (Yip1 interacting factor homolog B, membrane trafficking protein): T13 down
- AKIRIN2 (akirin 2): S21 down
- SSH3 (slingshot protein phosphatase 3): S37 down

Proteins with sites that go both ways (5):
- AHNAK (AHNAK nucleoprotein): S135 down; S5448 down; S5763 down; S210 up
- IRF2BP2 (interferon regulatory factor 2 binding protein 2): S240 up; S457 down
- PLEC (plectin): S4386 up; S1732 down
- SRRM2 (serine/arginine repetitive matrix 2): S1694 up; S1857 down; T983 down
- ZC3H18 (zinc finger CCCH-type containing 18): S534 down; S868 up
